Set: PLK4 knockdown 96h PC3
Species: Homo sapiens
Database: Enrichr library L1000 Kinase and GPCR Perturbations
Set type: genes differentially expressed after knockdown, knockout, mutation or overexpression of the named gene
Resource: https://clue.io/

Up-regulated or higher (300):
ABCC8, ABCG5, ABHD6, ABHD8, ABL2, ACKR5, ACOX1, ACOXL, ACR, ACTN2, ADAMTS13, ADGRB2, ADRB1, AFAP1, AGGF1, ALAS2, ALMS1, ALX4, AMELX, ANKRD34C, ANKRD55, ANTKMT, APC, API5, APOBEC1,
ARL14, ARMC6, ARMC7, ARMC9, ARSF, ASB1, ASMTL-AS1, ATP5PO, ATXN2L, ATXN3L, AVPR1A, B3GALT2, BICDL1, C22orf31, C3orf18, CA1, CA5BP1, CATSPERZ, CC2D1A, CCAR2, CCDC33, CCDC70, CCDC85B, CCDC87, CCP110,
CCT8L2, CD80, CDH15, CDK5R2, CDY1, CHAT, CHD2, CLCN5, CLDN11, CLTB, CMAHP, CMKLR2, CNNM1, CNOT8, COL4A3, DAPK2, DDI2, DELEC1, DLGAP1, DNAJB12, DNAJC28, DOCK5, DOCK6, DPP3, ECSIT,
EEF1A1, EEF1G, EEF2, EIF3F, ELAC1, EPB41L4A, EWSR1, EXOSC1, EXTL1, FADS3, FASLG, FBXO38, FBXO4, FBXW11, FDXR, FLJ21369, FOXA1, FOXL2, FSD1, FUT2, FUT7, GABARAPL2, GAD2, GCM1, GLI1,
GNA15, GON4L, GPLD1, GPT, GREM2, GRIA4, GSC2, GSK3A, H2BC11, HBBP1, HCRT, HCRTR1, HEXIM1, HK3, HOXA5, HOXB3, HPS6, HROB, HSD17B7, HSD3B1, ID2B, IFIH1, IL12RB1, IL2, IL5,
INVS, IVD, KANK3, KCNK13, KDM5A, KEAP1, KIR2DL1, KIR2DS4, KLHL9, KNL1, KRTAP4-7, KRTAP9-9, LCT, LILRB5, LINC00588, LOC1720, LOC389906, LOC51145, LOC57399, LOC647070, LONP1, LRAT, LUC7L3, LYPLA2, MACROH2A2,
MAPRE3, MARCHF2, MATN2, MCC, MECP2, MEF2A, MINDY2, MKRN7P, MRTFA, MTNAP1, MYL12B, MYO7A, MYRIP, NDP, NDUFAF5, NDUFAF7, NFIL3, NGB, NIPBL, NKX2-5, NOL10, NPBWR2, NPFFR1, NPPA, NPPB,
NRDE2, NXF2, OMP, OR10H2, OR3A2, OR3A3, OTUD7B, PC, PCDH11X, PCDH11Y, PCDHB12, PCDHGA9, PDCD6IP, PHF14, PHGDH, PIN4, PITPNA, PIWIL1, PNPLA4, POLRMT, PP14571, PPARA, PPFIA1, PPP1R11, PPP1R3A,
PPP2R3C, PREB, PREPL, PRG4, PRIM2, PRR3, PRSS8, PSG1, PTPN14, PWAR5, RAD21L1, RANBP2, RAPSN, RARS2, RECQL5, RHBDD3, RORB, RPL13A, RPL19, RPL23A, RPL27, RPL30, RPL37, RPL41, RPL6,
RPL7, RPS12, RPS14P3, RPS15, RPS23, RPS29, RPS4X, RSL24D1, RTL8A, RXRB, SCRIB, SEMA7A, SETD6, SKP2, SLC25A23, SLC29A2, SLC2A3, SLC35E2A, SLCO1C1, SMR3A, SNRNP27, SNRPN, SNX29P2, SORT1, SOX14,
SPAG6, SSTR1, STAB2, STUM, SV2B, TAC3, TAF6L, TAS2R7, TEX12, TMEM127, TMEM161A, TMEM74B, TMPRSS5, TNFAIP6, TNNT2, TNPO2, TPT1, TRIM58, TSPO2, UBC, UBL5, UBXN1, UCN, UNC50, UPF3A,
VPS26C, WASL, WBP4, WDR25, XCR1, XYLB, YPEL1, ZBTB33, ZC2HC1C, ZFP69B, ZFY, ZNF175, ZNF205-AS1, ZNF234, ZNF350, ZNF354A, ZNF355P, ZNF407, ZNF550, ZNF573, ZNF667, ZNF711, ZNF778, ZNF814, ZNRF4

Down-regulated or lower (300):
PYCARD, LAMA1, REXO4, LYPLA2P1, GDF5, MYL7, COPA, FAT1, WDR62, PPP2R5A, PRKACG, SLC66A1, GPD2, ATP10D, EEF1E1, HLA-DMB, MYOC, KCNC2, SCIN, HJURP, SPRY4, ZNF629, HOXA3, RANBP1, TTLL3,
ERCC8, LOC254896, PSMD5, FSCN3, SPTLC3, NIN, KIF18B, PPIAL4A, HLA-F-AS1, CHD4, GSTT4, KL, CDCA8, RAD51, MAP7, FHL2, RAMP2, CXCR3, ATAD5, KLHL20, LINC01558, STAT6, CDH22, LINC02249, GP2,
POM121, PPP2R5C, HFE, MRPS2, PLS1, PSME2, IQSEC1, HEBP1, TCP10L3, GAK, B3GALNT1, DKC1, GINS3, CDC45, TMEM50A, ARFIP1, GFER, LLPH, GGA2, FOXE3, CRYBB2P1, CD6, POLR3F, NUP188, MEOX1,
RAD54L, WASHC3, OCEL1, TOP3A, CACTIN, BMAL2, RAC1, PDHB, TOR1AIP1, PARP3, CXCR6, TLCD3A, DERA, AOC4P, KIF4A, TIMELESS, WRNIP1, IRAK4, NCSTN, OARD1, CPN1, TMEM143, SPATA31C2, CDK19, IFNA10,
KPNA3, IL36G, BUB1, CD180, GDNF, NCAPH, PVT1, NAGLU, STMN1, PIN1, ZNF221, HYDIN, PRKCA, DCLRE1C, TMEM43, SMG7, ATP1B1, CEP152, RFWD3, KNTC1, LHB, TARBP2, KIR3DL3, RNH1, ZNF202,
PART1, MYO1E, MYOG, KATNA1, DNPEP, GOLIM4, IGFBP7, SCNN1G, EXD3, DYNC1I2, CSTA, PRIM1, MYF6, SPIN2A, LOC100506571, PSMG2, GUSB, DKKL1, NBPF10, DPY19L1P1, PELP1, PML, EPS8L1, CASZ1, ESPL1,
SLC26A10P, WDR4, CCNB1, TP53AIP1, UNKL, KCNK7, NTSR1, OR2H2, PPIL2, H2BC4, RPL13P5, LTB, ICA1, IRF8, HLA-DQB2, KIF2C, GTPBP1, TRAF2, PFKFB4, NEK2, MRPL33, NCAPH2, H1-1, ZBP1, NUDT1,
SLC3A1, TNK1, TRGV5, RPL39, PRRC2B, SLC38A12, MOSPD2, DEPP1, BMP6, CTSW, LGALS8, MCL1, ETV6, PER1, MCM6, LOC399904, HS2ST1, TBC1D13, METTL8, FIP1L1, TP63, RGS12, NARS2, ADGRE5, AAAS,
CCDC15, ZNF3, TBC1D9, STX18, NMNAT2, RBP3, NDUFA9, CT55, OSBPL10, KAT6A, SPTLC1, MAD2L1, EFHC1, PTTG3P, ZBTB24, LOC440792, PHF7, NOP2, NOD2, KIF20A, NBEA, ADAM20, GBE1, RSU1, PIGC,
ITGB5, MELTF, ARFRP1, ANAPC13, DSCC1, TMEM238L, C2CD5, ASMT, TFPI2, DNM1, ARL4D, DTYMK, YAP1, REV3L, TIMM9, TMEM50B, PPP4R1, ASF1B, FANCI, NENF, TYMS, GFI1B, FZR1, RRP1B, OCLM,
BIRC5, NME3, RTEL1, KIF20B, CRCP, CLTA, PHOX2B, IL17RC, INTS15, MYH6, DENND4B, PSMD13, MTOR, MBNL1, PLEK, SPAG5, CMKLR1, METTL5, MYO10, DPT, FANCC, TNFSF12, CHST10, NBAS, SCLY,
MPZL1, IMPG2, HUNK, POU6F1, PIAS3, FANCA, FASTKD2, ACACA, BTBD7, ZNF646, RPL3L, OR7E24, PRRG2, YTHDF3, PDX1, ADCY10, PRPF6, CCR6, GPATCH4, CWF19L1, HEG1, PPP5C, KIF15, CCDC82, AOC2
